AB-01-UY50_1uM
Homo sapiens, Harmonizome dataset NIBR DRUG-seq U2OS MoA Box Gene Expression Profiles

Dose=1uM, 1-(4-Fluorophenyl)-4-(8-fluoro-1,3,4,5-tetrahydro-2h-pyrido[4,3-b]indol-2-yl)butan-1-one, ADRA1B antagonist;HTR1 modulator targeting ADRA1B, HTR1E, HTR1F (Novartis, 35836)

Link: https://pubchem.ncbi.nlm.nih.gov/compound/35836
Set type: drug perturbation
Association: gene-drug perturbation associations by differential expression of gene following drug perturbation
Measurement: gene expression by RNA-seq

Increased expression (24):
URGCP-MRPS24, CCT3, CD151, GSTP1, RPL8, HSP90AA1, SERTAD1, MYL6, SRMS, MRPL41, RNF181, EIF3C, CDC20, THOC6, LOC112694756, LSM7, PLD6, MRPS34, SSR4, RPS9, LCMT1, PDXK, AKR7A2, TUBB4B

Decreased expression (7):
NIPSNAP2, RBM3, VCP, HLA-B, ORC4, NFATC3, TMED10
